BRD-A39996500_radicicol_HS578T_3_h_0.04_um
Homo sapiens, Harmonizome dataset LINCS L1000 CMAP Signatures of Differentially Expressed Genes for Small Molecules

Set type: small molecule perturbation
Association: gene-small molecule associations by differential expression of gene following small molecule perturbation
Measurement: gene expression by L1000 assay

Increased expression (40):
- 1060P11.3
- AQP1 (aquaporin 1 (Colton blood group))
- ASCL1 (achaete-scute family bHLH transcription factor 1)
- BAG3 (BAG cochaperone 3)
- BEX1 (brain expressed X-linked 1)
- CHN1 (chimerin 1)
- CHORDC1 (cysteine and histidine rich domain containing 1)
- CRIP1 (cysteine rich protein 1)
- DEPP1 (DEPP autophagy regulator 1)
- DNAJA1 (DnaJ heat shock protein family (Hsp40) member A1)
- DNAJB1 (DnaJ heat shock protein family (Hsp40) member B1)
- DNAJB2 (DnaJ heat shock protein family (Hsp40) member B2)
- DNAJB4 (DnaJ heat shock protein family (Hsp40) member B4)
- FEZ1 (fasciculation and elongation protein zeta 1)
- GNAS (GNAS complex locus)
- HILPDA (hypoxia inducible lipid droplet associated)
- HMOX1 (heme oxygenase 1)
- HSP90AB1 (heat shock protein 90 alpha family class B member 1)
- HSPA1A (heat shock protein family A (Hsp70) member 1A)
- HSPA2 (heat shock protein family A (Hsp70) member 2)
- HSPA6 (heat shock protein family A (Hsp70) member 6)
- HSPA8 (heat shock protein family A (Hsp70) member 8)
- HSPD1 (heat shock protein family D (Hsp60) member 1)
- HSPE1 (heat shock protein family E (Hsp10) member 1)
- HSPH1 (heat shock protein family H (Hsp110) member 1)
- KLF4 (KLF transcription factor 4)
- KRT7 (keratin 7)
- LIMCH1 (LIM and calponin homology domains 1)
- LXN (latexin)
- LYZ (lysozyme)
- MAN2B1 (mannosidase alpha class 2B member 1)
- MARCKS (myristoylated alanine rich protein kinase C substrate)
- MUC7 (mucin 7, secreted)
- NEFL (neurofilament light chain)
- NMRK1 (nicotinamide riboside kinase 1)
- RGS1 (regulator of G protein signaling 1)
- RGS2 (regulator of G protein signaling 2)
- SNAP25 (synaptosome associated protein 25)
- ST6GALNAC2 (ST6 N-acetylgalactosaminide alpha-2,6-sialyltransferase 2)
- THBS1 (thrombospondin 1)

Decreased expression (17):
ALDH1A3, ATP1B1, CAB39, FST, FZD7, GPNMB, H1-0, HACD3, KRT6B, MAP7, MMP1, PTPRK, PXDN, SELENOP, SLC16A1, SPON2, TCF7L2
